# OA-10-PB21_1uM

Organism: Homo sapiens
Source: Harmonizome dataset NIBR DRUG-seq U2OS MoA Box Gene Expression Profiles
Set type: drug perturbation
Association: gene-drug perturbation associations by differential expression of gene following drug perturbation
Measurement: gene expression by RNA-seq

Dose=1uM, Tiospirone, alpha1-Adrenoceptor Antagonists targeting ADRA1B, HTR1E, HTR1F (Novartis, 55752)

Decreased expression (7):
- PPDPF (pancreatic progenitor cell differentiation and proliferation factor)
- RXYLT1 (ribitol xylosyltransferase 1)
- RPL11 (ribosomal protein L11)
- NFKBIA (NFKB inhibitor alpha)
- RBPJ (recombination signal binding protein for immunoglobulin kappa J region)
- SF3B6 (splicing factor 3b subunit 6)
- LRRC37B (leucine rich repeat containing 37B)

Link: https://pubchem.ncbi.nlm.nih.gov/compound/55752
